Organism: Homo sapiens
Source: Harmonizome dataset CMAP Signatures of Differentially Expressed Genes for Small Molecules
Set type: small molecule perturbation
Association: gene-small molecule associations by differential expression of gene following small molecule perturbation
Measurement: gene expression by microarray

Increased expression (99):
A2M, AAK1, AGBL2, ALDH3A1, ANP32A-IT1, AP5Z1, ARVCF, ATG10, ATM, ATOSB, ATXN7L1, BGN, CABP2, CASP2, CD209, CD58, CDC42, CDK13, CHRNA10, COQ8B, CYLD, DCN, DDIT4, DDX60, DENND5B,
DEPP1, DHRS12, DMPK, ELAVL3, FAM131A, FAM182B, FBXL8, FCMR, FGB, GLP1R, GOLGA2, GOLGA8A, GSTT4, HFE, HLA-DPA1, HUWE1, IDS, IFT25, INHBE, KANSL3, KCNN1, KCNS1, KLF12, KLHL24, LINC00574,
LRCH4, LRRC37A3, MAFF, MAN1A2, MFSD6, MST1, MST1L, NCAPH2, NCOR2, NLGN1, NOL12, NR0B1, NR4A2, NUPR1, PACS1, PAPPA2, PITPNM1, PKD1L1-AS1, PLAAT2, PLEKHG3, PRDM1, PRDM2, PRTN3, PTCRA, PTGS1,
RND2, RNF125, SCAPER, SFI1, SH2D3A, SLC13A3, SLC39A9, SLC7A11, SYT2, TGFBR2, TJAP1, TLR2, TMEM212, TREX1, TRIO, TSC22D2, UNC119, ZC2HC1C, ZNF137P, ZNF234, ZNF696, ZNF710, ZNF76, ZXDB

Decreased expression (98):
ABCA7, ACTL8, ADAM2, ADAMTSL3, ADTRP, ARSB, ASB7, ATP6V1G2, C6orf47, CCDC69, CHST11, CIC, CLDN1, CXXC4, CYP17A1, DDX54, DGAT1, DNAH17, DNMT3A, DRC9, DRD1, DYRK3, EXOC6B, FBXL6, FIP1L1,
FKBP10, FOXN2, FRS2, GALNT12, GAMT, GAS2, GNB1L, GPR19, GSTM2, HSD17B1, ITGA10, JMJD4, KAT2A, KLK5, KREMEN2, LGALS3BP, LIN7A, LINC03124, LINS1, LRP5L, MPP2, MRM1, MUC3A, MYO1E, NFE2L3,
NPM3, NRGN, NT5E, NUDT18, OGFRL1, OR1D2, OR7E47P, OSGIN1, OTUB2, PARPBP, PCOTH, PDE12, PDE8B, PHF14, PIPOX, PITX2, PLEKHS1, PRF1, PRR4, PSTPIP2, PTGER2, RAB30, RASSF2, RASSF8, RGS2,
RPL13P5, SCGB2A2, SECTM1, SERPINA5, SLC29A3, SLC9A5, SLPI, SOAT2, TAF15, TESK1, TK1, TPST1, TRIM21, TUBA3C, USB1, WDR25, WDR4, YY2, ZFHX4, ZNF253, ZNF574, ZNF750, ZNF768

Gene set: amiodarone-5253
